Organism: Homo sapiens
Source: Harmonizome dataset Tahoe Therapeutics Tahoe 100M Perturbation Atlas
Set type: drug perturbation
Association: gene-drug perturbation associations by differential expression of gene following drug perturbation
Measurement: gene expression by RNA-seq

Increased expression (100):
HSP90AB1, FMNL2, ERO1A, HILPDA, RBPJ, NEBL, UBR5, KMT2C, NUP58, HSPD1, HNRNPR, TRIO, KMT2E, NPM1, ATRN, ZNF292, PDK3, CTNNA3, BNIP3, NGLY1, BNIP3L, DNAJC5, FXR1, PIAS2, ATXN2,
SET, HNRNPU, FAM13A, TAF15, LRPPRC, KDM1A, FAM168A, IGF2BP2, TOP2B, P4HA1, CTNNA2, ESYT2, ZCCHC7, PUS7, MXI1, PRKDC, RNF145, GNPDA1, CDC73, SEC63, TBCD, PDIA3, DHX15, YEATS2, CASC3,
TBK1, HSPA8, EIF3A, LDHA, EPN2, BACH2, HELZ, EGLN1, BRWD1, LUC7L2, PTK2, LSM14A, HNRNPC, DYNC1H1, GIGYF2, DENR, ZNF326, STT3B, NRG1, TSR1, SCAF11, SLK, VPS13A, SSBP2, SRRM1,
RPS3A, RLF, ZMYM2, FNBP1L, KTN1, ANKRD36, GPBP1, SREBF2, KDM6A, LARS1, ANP32A, PGAP1, SERBP1, RPS7, UBA6, WDR43, MDN1, KIAA1671, MARK3, OSBPL10, DHFR, PDS5B, INSIG2, PFKFB4, TAF1D

Decreased expression (100):
- GAPDH (glyceraldehyde-3-phosphate dehydrogenase)
- STAT1 (signal transducer and activator of transcription 1)
- IFI6 (interferon alpha inducible protein 6)
- ERBB4 (erb-b2 receptor tyrosine kinase 4)
- RAD51B (RAD51 paralog B)
- RPLP1 (ribosomal protein lateral stalk subunit P1)
- RPS6 (ribosomal protein S6)
- EGR1 (early growth response 1)
- RPS8 (ribosomal protein S8)
- ACTG1 (actin gamma 1)
- PDE4D (phosphodiesterase 4D)
- ADGRG6 (adhesion G protein-coupled receptor G6)
- RPL11 (ribosomal protein L11)
- RPLP2 (ribosomal protein lateral stalk subunit P2)
- SEMA3D (semaphorin 3D)
- NR2F1 (nuclear receptor subfamily 2 group F member 1)
- RPS19 (ribosomal protein S19)
- TMSB10 (thymosin beta 10)
- RPL28 (ribosomal protein L28)
- TPT1 (tumor protein, translationally-controlled 1)
- RPS24 (ribosomal protein S24)
- PTMA (prothymosin alpha)
- RPS21 (ribosomal protein S21)
- RPS29 (ribosomal protein S29)
- RPL34 (ribosomal protein L34)
- SOX4 (SRY-box transcription factor 4)
- NALF1 (NALCN channel auxiliary factor 1)
- RPL9 (ribosomal protein L9)
- VCL (vinculin)
- GNAS (GNAS complex locus)
- NR4A3 (nuclear receptor subfamily 4 group A member 3)
- RPL23 (ribosomal protein L23)
- MYL12B (myosin light chain 12B)
- RPS11 (ribosomal protein S11)
- RPL36 (ribosomal protein L36)
- RPL19 (ribosomal protein L19)
- B2M (beta-2-microglobulin)
- RPS15 (ribosomal protein S15)
- RPL26 (ribosomal protein L26)
- RPL12 (ribosomal protein L12)
- STAT3 (signal transducer and activator of transcription 3)
- TMEM41B (transmembrane protein 41B)
- EIF4G3 (eukaryotic translation initiation factor 4 gamma 3)
- RPL32 (ribosomal protein L32)
- ISG15 (ISG15 ubiquitin like modifier)
- RPS23 (ribosomal protein S23)
- RPS4X (ribosomal protein S4 X-linked)
- JMJD1C (jumonji domain containing 1C)
- EIF2AK2 (eukaryotic translation initiation factor 2 alpha kinase 2)
- EXT1 (exostosin glycosyltransferase 1)
- RIGI (RNA sensor RIG-I)
- TOX (thymocyte selection associated high mobility group box)
- HMGB1 (high mobility group box 1)
- FUS (FUS DNA/RNA binding protein)
- RPL37A (ribosomal protein L37a)
- RPL31 (ribosomal protein L31)
- ARL6IP1 (ARL6 interacting reticulophagy regulator 1)
- ZC3H12B (zinc finger CCCH-type containing 12B)
- RPL5 (ribosomal protein L5)
- RPS3 (ribosomal protein S3)
- FBXL7 (F-box and leucine rich repeat protein 7)
- NPAS3 (neuronal PAS domain protein 3)
- HLA-B (major histocompatibility complex, class I, B)
- RPL37 (ribosomal protein L37)
- MBD5 (methyl-CpG binding domain protein 5)
- NFIA (nuclear factor I A)
- MT2A (metallothionein 2A)
- RPLP0 (ribosomal protein lateral stalk subunit P0)
- ID3 (inhibitor of DNA binding 3)
- SHROOM3 (shroom family member 3)
- APBB2 (amyloid beta precursor protein binding family B member 2)
- MYL12A (myosin light chain 12A)
- MLIP (muscular LMNA interacting protein)
- MAP3K14 (mitogen-activated protein kinase kinase kinase 14)
- PABPC1 (poly(A) binding protein cytoplasmic 1)
- PNISR (PNN interacting serine and arginine rich protein)
- YWHAB (tyrosine 3-monooxygenase/tryptophan 5-monooxygenase activation protein beta)
- HNRNPH1 (heterogeneous nuclear ribonucleoprotein H1)
- RPL7A (ribosomal protein L7a)
- SMYD3 (SET and MYND domain containing 3)
- HELZ2 (helicase with zinc finger 2)
- TENM3 (teneurin transmembrane protein 3)
- VMP1 (vacuole membrane protein 1)
- RPL13A (ribosomal protein L13a)
- FTL (ferritin light chain)
- DEK (DEK proto-oncogene)
- RPS27A (ribosomal protein S27a)
- RPS5 (ribosomal protein S5)
- RPL35A (ribosomal protein L35a)
- DDX5 (DEAD-box helicase 5)
- ATG10 (autophagy related 10)
- RPL8 (ribosomal protein L8)
- ZNFX1 (zinc finger NFX1-type containing 1)
- RBBP6 (RB binding protein 6, ubiquitin ligase)
- PRRC2B (proline rich coiled-coil 2B)
- CARD18 (caspase recruitment domain family member 18)
- H1-0 (H1.0 linker histone)
- NFE2L2 (NFE2 like bZIP transcription factor 2)
- PSMA7 (proteasome 20S subunit alpha 7)
- RAP1B (RAP1B, member of RAS oncogene family)

Set: Loperamide (hydrochloride)_C-33 A
Loperamide (hydrochloride) perturbation in C-33 A cell line (Tahoe Therapeutics)
